BRD-K14567490
Homo sapiens, Harmonizome dataset LINCS L1000 CMAP Chemical Perturbation Consensus Signatures

Set type: small molecule perturbation
Association: gene-small molecule associations by differential expression of gene following small molecule perturbation
Measurement: gene expression by L1000 assay

Increased expression (242):
TAX1BP1, CTR9, TMED5, SEL1L, COPB1, SHOC2, WDR47, TMEM41B, RMC1, SPAG9, TACC1, CLCN3, B4GALT4, MARK3, ATP6AP2, RADX, TAOK3, TIAM1, IFT20, IL1RAP, RAD9A, MAP1LC3B, MFAP3L, PTPN1, DNAJC6,
SERINC1, GARS1, MACO1, KDM3A, NFIL3, MIR22HG, ARHGEF18, RBBP6, INSR, FEM1C, PANK3, YPEL5, BTG1, GGNBP2, RB1CC1, RNF103, OGA, SPP1, SLC1A4, RCOR1, HECA, GTF2B, PIKFYVE, CEMIP2, BTAF1,
BNIP3L, MYCBP2, EIF2AK3, DAAM1, ATF3, MED23, HERPUD1, SARAF, RMND5A, HBP1, DYNC1H1, STX12, GORASP2, TOB1, HSP90B1, SLC33A1, HLX, NCOA3, HSPA13, CREG1, SETX, SYF2, PIK3C2A, RYBP, CCDC28A,
SEC24C, FGD6, MARCHF3, CYTH1, PAPOLA, TBX19, GOLGA4, RABGGTB, HMGCR, RSRC2, SEC24B, FLRT1, MEF2A, SLC9A6, ACAP2, USP9X, DNAJC3, BLTP1, NPTX2, C6orf62, GOLGA5, DMTF1, A2M, RSRP1, MCM2,
PSME4, SPSB1, DIAPH1, EIF1, CALCOCO2, CHCHD7, RIPK2, DKFZP586I1420, GOLGB1, SEC62, LGMN, KDM7A, OSBP, AFTPH, GABARAPL1, PRP4K, DAB2, VAMP7, KLHL24, SUCO, CDKN2D, SYNE2, CCNG2, EIF4A2, THAP9-AS1,
TTC3, PIGA, AHI1, NKRF, ACSL3, FAM53C, BSDC1, CDK7, WRN, C14orf132, ITSN2, P4HA2, KIFAP3, KCTD9, TRIB1, ZBTB11, ZDHHC11, MMUT, ARHGAP5, SYNJ1, TMBIM1, GCC1, NXF1, ITGA9, RRAGC,
TPST1, FRYL, TBPL1, SRP54, BUD31, AOC2, CHIC2, RALA, CCDC15, AHCTF1, TTC21B, ZNF222, ZNF165, CSGALNACT2, BAMBI, NEMP1, TMBIM6, GFPT1, USP16, ENPP2, COQ8A, FGB, TXNRD1, RPS6KA2, ZSWIM8,
ELMO2, ASNS, RAPGEF2, NARF, GRAMD1C, SLC30A1, CRLF3, STK17A, ATG2B, MFN1, SNRK, USO1, SLC19A2, USP33, CREB3L2, FYN, PDGFRA, IGFBP5, ACBD3, SH3BP5, BPGM, EXT2, ZNF654, CMTM6, KATNA1,
ING1, AKAP9, LEMD3, PLEKHM1, HYOU1, CEBPG, JMJD1C, LAMP2, PTPRE, SNIP1, TMED2, EIF4A3, CASP3, DNAJB4, IDI1, RANBP9, TSPYL2, NPC1, MOSPD1, THOC2, HIVEP2, VPS8, PHKA2, ZNF10, PIK3CA,
SLBP, SQLE, ZKSCAN5, DHX29, CMKLR1, ZNF432, LRRFIP1, TMF1, ATP2B1, BACH1, CDR2, TERF2IP, DHX40, NRBF2, PPARD, PAQR3, ZBTB5

Decreased expression (224):
DLGAP5, TP53, ZNF544, TFAP4, TMEM177, ALKBH4, MRPS34, MRPL9, TSKU, JADE2, NAA80, MLST8, URM1, APEX1, THOC6, UMPS, UTP25, EEF2KMT, DECR2, ENTR1, FAM86B1, PAAF1, SCRN1, SLC11A2, NTHL1,
BTBD2, EXOSC2, FXN, EXOSC4, PFAS, ZBTB22, PARP3, ANP32A, ALDH3A1, SNU13, GRWD1, COA4, RRP9, TNFSF12, GEMIN4, MLLT11, NME4, ALG12, DHRS12, DAB1, GTF3C2, MRGBP, NOL6, ZNHIT2, TIMM13,
SMYD5, IL12B, CCDC51, NABP2, HMBS, PRDX2, SLC14A2, RRS1, ALDH1B1, WDR74, TMEM186, MRPL57, P2RY2, ATIC, ARRB1, TMEM209, KNOP1, CDH7, GPAA1, QTGAL, ZKSCAN3, ALG8, RIN1, EHMT1, OSGEP,
HES1, S100A2, TMEM185B, ACBD4, HAAO, NAGLU, CYREN, SEMA7A, NLE1, PTPA, TLCD3A, KRT6A, MUS81, WDR12, SIRT5, TRMT61A, RFXANK, CHCHD3, FOXC2, ZNF239, DNPH1, HYI, MUC4, IFT38, BATF,
MYO19, GTF2IRD1, ZNF76, NSMAF, SYDE1, GPR3, CD3G, DENND1A, ZC3H4, CD244, GIP, CENPB, BICRAL, ZNF276, HAVCR1, BANF1, NEDD4, GABRB2, GRINA, PGM5, MRTO4, LARS2, PTMS, NXN, CDCP1,
P3H3, SDAD1, AVEN, HDGF, SHARPIN, NOS1, RCC1L, TRIM14, MRPS2, SNAPC5, MTHFS, NAGPA, THAP11, ANAPC15, MED22, FFAR2, LILRA1, ARAP3, SARS2, NCR3, TNS4, HBD, DDR1, BRD3OS, SNAPC4,
RBMX, MRPL2, PRKAR1B, MCAT, B9D1, TMCO6, FAAP100, IVD, DPPA4, TOE1, DHODH, TTLL12, BYSL, UTS2, FAM124B, FARSA, TNK1, MRPL28, SGF29, KIF18B, TRPM2, ALDH3B1, EPN3, TIMM50, NUBP2,
ZNF692, ICE2, DPH2, HOXA10, MRPL24, ANAPC1, SUMO3, POLR1E, DTYMK, AIMP2, LSM2, GFER, PTPN9, JHY, ETV4, SFN, GNRH2, RSL1D1, RABEPK, SENP3, SEC14L3, ATAD3A, PTGES2, B3GALT1, CLDN11,
MRPS14, PPP2R2D, FAM216A, PAM16, LRRC61, OR2F1, PDLIM1, LHX1, PSMB2, RXRA, MS4A2, TDRKH, KDM8, BRD3, STOML2, METTL1, PKP4, MRPS27, RAD51D, DNAJC17, KEAP1, PPP1R14B, PEX10, TRMT2A
